Organism: Homo sapiens
Source: Harmonizome dataset Tahoe Therapeutics Tahoe 100M Perturbation Atlas
Set type: drug perturbation
Association: gene-drug perturbation associations by differential expression of gene following drug perturbation
Measurement: gene expression by RNA-seq

Increased expression (100):
- DDX1 (DEAD-box helicase 1)
- PTMA (prothymosin alpha)
- HSP90AB1 (heat shock protein 90 alpha family class B member 1)
- VIM (vimentin)
- VCL (vinculin)
- HSP90AA1 (heat shock protein 90 alpha family class A member 1)
- GAPDH (glyceraldehyde-3-phosphate dehydrogenase)
- FAM13A (family with sequence similarity 13 member A)
- HSP90B1 (heat shock protein 90 beta family member 1)
- AKAP12 (A-kinase anchoring protein 12)
- HELZ (helicase with zinc finger)
- TLE4 (TLE family member 4, transcriptional corepressor)
- TOP2A (DNA topoisomerase II alpha)
- KDM3A (lysine demethylase 3A)
- NUCKS1 (nuclear casein kinase and cyclin dependent kinase substrate 1)
- DDIT4 (DNA damage inducible transcript 4)
- P4HA1 (prolyl 4-hydroxylase subunit alpha 1)
- LPIN1 (lipin 1)
- EIF1 (eukaryotic translation initiation factor 1)
- PRRC2C (proline rich coiled-coil 2C)
- DSCAM (DS cell adhesion molecule)
- UBR5 (ubiquitin protein ligase E3 component n-recognin 5)
- CCDC47 (coiled-coil domain containing 47)
- RPS6 (ribosomal protein S6)
- PABPC1 (poly(A) binding protein cytoplasmic 1)
- WAC (WW domain containing adaptor with coiled-coil)
- ZSWIM6 (zinc finger SWIM-type containing 6)
- POTEF (POTE ankyrin domain family member F)
- RBPJ (recombination signal binding protein for immunoglobulin kappa J region)
- HNRNPA2B1 (heterogeneous nuclear ribonucleoprotein A2/B1)
- FMN1 (formin 1)
- HILPDA (hypoxia inducible lipid droplet associated)
- HMGB2 (high mobility group box 2)
- MED13 (mediator complex subunit 13)
- LUC7L3 (LUC7 like 3 pre-mRNA splicing factor)
- ACTG1 (actin gamma 1)
- WDR45B (WD repeat domain 45B)
- NPM1 (nucleophosmin 1)
- COL3A1 (collagen type III alpha 1 chain)
- YWHAZ (tyrosine 3-monooxygenase/tryptophan 5-monooxygenase activation protein zeta)
- PCBP2 (poly(rC) binding protein 2)
- TRA2A (transformer 2 alpha homolog)
- ARID4B (AT-rich interaction domain 4B)
- KIF5B (kinesin family member 5B)
- HNRNPU (heterogeneous nuclear ribonucleoprotein U)
- TMSB10 (thymosin beta 10)
- DNAJC5 (DnaJ heat shock protein family (Hsp40) member C5)
- PKM (pyruvate kinase M1/2)
- HNRNPC (heterogeneous nuclear ribonucleoprotein C)
- EIF3A (eukaryotic translation initiation factor 3 subunit A)
- SET (SET nuclear proto-oncogene)
- CANX (calnexin)
- MYH9 (myosin heavy chain 9)
- NAP1L1 (nucleosome assembly protein 1 like 1)
- RPL23 (ribosomal protein L23)
- CSDE1 (cold shock domain containing E1)
- ANXA2 (annexin A2)
- RPL35A (ribosomal protein L35a)
- ENO1 (enolase 1)
- LDHA (lactate dehydrogenase A)
- B2M (beta-2-microglobulin)
- PTK2 (protein tyrosine kinase 2)
- SQSTM1 (sequestosome 1)
- YWHAE (tyrosine 3-monooxygenase/tryptophan 5-monooxygenase activation protein epsilon)
- KMT2C (lysine methyltransferase 2C)
- KPNB1 (karyopherin subunit beta 1)
- ARL6IP1 (ARL6 interacting reticulophagy regulator 1)
- RAB1A (RAB1A, member RAS oncogene family)
- TPM4 (tropomyosin 4)
- RPS12 (ribosomal protein S12)
- RPL11 (ribosomal protein L11)
- HNRNPH1 (heterogeneous nuclear ribonucleoprotein H1)
- FNBP1 (formin binding protein 1)
- DSTN (destrin, actin depolymerizing factor)
- EEF2 (eukaryotic translation elongation factor 2)
- MATR3 (matrin 3)
- VMP1 (vacuole membrane protein 1)
- RLF (RLF zinc finger)
- PGK1 (phosphoglycerate kinase 1)
- APP (amyloid beta precursor protein)
- GPBP1 (GC-rich promoter binding protein 1)
- RPLP1 (ribosomal protein lateral stalk subunit P1)
- HSPD1 (heat shock protein family D (Hsp60) member 1)
- RSRC2 (arginine and serine rich coiled-coil 2)
- ARIH1 (ariadne RBR E3 ubiquitin protein ligase 1)
- RPLP0 (ribosomal protein lateral stalk subunit P0)
- ZNF292 (zinc finger protein 292)
- RPL19 (ribosomal protein L19)
- TPT1 (tumor protein, translationally-controlled 1)
- NFAT5 (nuclear factor of activated T cells 5)
- CTNNB1 (catenin beta 1)
- NDRG1 (N-myc downstream regulated 1)
- HSPA5 (heat shock protein family A (Hsp70) member 5)
- ENAH (ENAH actin regulator)
- SOX9 (SRY-box transcription factor 9)
- AKAP9 (A-kinase anchoring protein 9)
- ACSL3 (acyl-CoA synthetase long chain family member 3)
- AFF4 (ALF transcription elongation factor 4)
- RPL37 (ribosomal protein L37)
- RPL37A (ribosomal protein L37a)

Decreased expression (100):
- IGF2 (insulin like growth factor 2)
- NRG1 (neuregulin 1)
- LINGO2 (leucine rich repeat and Ig domain containing 2)
- ANTXR1 (ANTXR cell adhesion molecule 1)
- LGR5 (leucine rich repeat containing G protein-coupled receptor 5)
- NALF1 (NALCN channel auxiliary factor 1)
- B3GALT1 (beta-1,3-galactosyltransferase 1)
- GULP1 (GULP PTB domain containing engulfment adaptor 1)
- CADM2 (cell adhesion molecule 2)
- FRMD4A (FERM domain containing 4A)
- PTPRE (protein tyrosine phosphatase receptor type E)
- SYT1 (synaptotagmin 1)
- LRFN5 (leucine rich repeat and fibronectin type III domain containing 5)
- COL4A5 (collagen type IV alpha 5 chain)
- CEMIP (cell migration inducing hyaluronidase 1)
- PHLDA1 (pleckstrin homology like domain family A member 1)
- MAML2 (mastermind like transcriptional coactivator 2)
- ZBTB20 (zinc finger and BTB domain containing 20)
- NCAM2 (neural cell adhesion molecule 2)
- DLC1 (DLC1 Rho GTPase activating protein)
- PLAT (plasminogen activator, tissue type)
- GDF15 (growth differentiation factor 15)
- ATRNL1 (attractin like 1)
- THSD4 (thrombospondin type 1 domain containing 4)
- ANTXR2 (ANTXR cell adhesion molecule 2)
- RASSF8 (Ras association domain family member 8)
- TANC2 (tetratricopeptide repeat, ankyrin repeat and coiled-coil containing 2)
- NRP1 (neuropilin 1)
- CPED1 (cadherin like and PC-esterase domain containing 1)
- GPC5 (glypican 5)
- SOS1 (SOS Ras/Rac guanine nucleotide exchange factor 1)
- PLEKHA5 (pleckstrin homology domain containing A5)
- ANGPT1 (angiopoietin 1)
- COL4A6 (collagen type IV alpha 6 chain)
- LIMCH1 (LIM and calponin homology domains 1)
- ZNF804A (zinc finger protein 804A)
- PTPRK (protein tyrosine phosphatase receptor type K)
- CACNB2 (calcium voltage-gated channel auxiliary subunit beta 2)
- ITGA2 (integrin subunit alpha 2)
- PTEN (phosphatase and tensin homolog)
- MDGA2 (MAM domain containing glycosylphosphatidylinositol anchor 2)
- TBCK (TBC1 domain containing kinase)
- BICD1 (BICD cargo adaptor 1)
- ADGRG6 (adhesion G protein-coupled receptor G6)
- GAREM1 (GRB2 associated regulator of MAPK1 subtype 1)
- TBC1D19 (TBC1 domain family member 19)
- IGF1R (insulin like growth factor 1 receptor)
- REV3L (REV3 like, DNA directed polymerase zeta catalytic subunit)
- STXBP5 (syntaxin binding protein 5)
- SSH1 (slingshot protein phosphatase 1)
- NBEA (neurobeachin)
- AHR (aryl hydrocarbon receptor)
- ANKS1B (ankyrin repeat and sterile alpha motif domain containing 1B)
- ST6GALNAC3 (ST6 N-acetylgalactosaminide alpha-2,6-sialyltransferase 3)
- HDAC8 (histone deacetylase 8)
- VPS13B (vacuolar protein sorting 13 homolog B)
- CRADD (CARD and death domain containing adaptor protein)
- HMGA2 (high mobility group AT-hook 2)
- GPATCH2L (G-patch domain containing 2 like)
- RPTOR (regulatory associated protein of MTOR complex 1)
- HS3ST3A1 (heparan sulfate-glucosamine 3-sulfotransferase 3A1)
- ANK2 (ankyrin 2)
- ZNF521 (zinc finger protein 521)
- ANKRD50 (ankyrin repeat domain 50)
- HIBADH (3-hydroxyisobutyrate dehydrogenase)
- EXOC4 (exocyst complex component 4)
- AOPEP (aminopeptidase O (putative))
- EDEM3 (ER degradation enhancing alpha-mannosidase like protein 3)
- FHIT (fragile histidine triad diadenosine triphosphatase)
- PARP4 (poly(ADP-ribose) polymerase family member 4)
- ZNF652 (zinc finger protein 652)
- UTY (ubiquitously transcribed tetratricopeptide repeat containing, Y-linked)
- DISC1 (DISC1 scaffold protein)
- CSMD3 (CUB and Sushi multiple domains 3)
- WDR49 (WD repeat domain 49)
- CACNA2D1 (calcium voltage-gated channel auxiliary subunit alpha2delta 1)
- PRR14L (proline rich 14 like)
- TRPS1 (transcriptional repressor GATA binding 1)
- KRIT1 (KRIT1 ankyrin repeat containing)
- NPAS3 (neuronal PAS domain protein 3)
- MTSS2 (MTSS I-BAR domain containing 2)
- TOX (thymocyte selection associated high mobility group box)
- SRBD1 (S1 RNA binding domain 1)
- SEL1L (SEL1L adaptor subunit of SYVN1 ubiquitin ligase)
- RIC1 (RIC1 partner of RAB6A GEF complex)
- NSRP1 (nuclear speckle splicing regulatory protein 1)
- NREP (neuronal regeneration related protein)
- BBS9 (Bardet-Biedl syndrome 9)
- DTWD1 (DTW motif tRNA-uridine aminocarboxypropyltransferase 1)
- SLIT2 (slit guidance ligand 2)
- MRC2 (mannose receptor C-type 2)
- SCFD1 (sec1 family domain containing 1)
- SH3PXD2B (SH3 and PX domains 2B)
- SLC39A11 (solute carrier family 39 member 11)
- DISP1 (dispatched RND transporter family member 1)
- KCNH5 (potassium voltage-gated channel subfamily H member 5)
- DGKH (diacylglycerol kinase eta)
- PRH1 (proline rich protein HaeIII subfamily 1)
- ADARB1 (adenosine deaminase RNA specific B1)
- RANBP17 (RAN binding protein 17)

Gene list: Darolutamide_CHP-212
Darolutamide perturbation in CHP-212 cell line (Tahoe Therapeutics)
